Organism: Homo sapiens
Source: Harmonizome dataset CMAP Signatures of Differentially Expressed Genes for Small Molecules
Set type: small molecule perturbation
Association: gene-small molecule associations by differential expression of gene following small molecule perturbation
Measurement: gene expression by microarray

Increased expression (97):
AGMAT, AIPL1, ALK, ALS2CL, APOE, ATP6V0A4, BRF1, CACNA1H, CD74, CD8A, CDHR2, CEACAM5, CHST5, CLCN6, COL6A1, CPA2, CST6, DHRS12, DOCK5, EEA1, EHBP1L1, ELP6, FANCA, FGFR1, FGL1,
FH, FSCN1, FZR1, GM2A, GNPTAB, GPLD1, GPR19, GRM8, GSTA3, H2BC15, H4C5, HNF4A, HR, IFNAR1, KBTBD11, LMF2, LTBP4, MAP1A, MOCS1, MTA1, NAB1, NEUROD4, NF1, NOS1AP, NSD3,
ORAI2, OVOL2, PCGF3, PDK3, PDPR, PER3, PHEX, PLAC1, PLIN2, PLPP3, PMEL, PRDX2, PTPN21, PXN, RABGAP1L, RALGDS, RRAGD, RSPH14, RSU1, S100A9, SERGEF, SH3GL3, SIGLEC15, SLC16A10, SLC1A7,
SLC25A21, SLC35A2, SLC7A8, SMARCA2, SSPN, STON1, TBC1D22A, TCTN2, THBD, TIMM50, TJAP1, TMEM212, TMEM254, UTP14A, WAS, WDR19, WDTC1, ZCCHC24, ZFHX4, ZFX, ZNF589, ZNF710

Decreased expression (96):
TMEM268, TUBGCP5, TMC7, LHFPL2, DCUN1D2, H3C2, TNRC6B, ZNF280D, HOXC10, EPHA2, XYLT2, KCNF1, LOC730101, BPGM, PTPRU, GPC3, CEP85, F8, MAP9, TPCN1, GAN, ADAP2, HTR1E, RNF19A, RNASEL,
NBEAL2, TBC1D17, PODXL2, EMSY, TMEM120B, TRAIP, GUCY1B2, TMEM121, VPS33A, FUT1, CLN6, TAP1, H2AC18, LYPD1, LRFN3, GPATCH2L, FANCE, SH2D4A, PILRB, H1-3, VAV1, CHST12, CA11, TESK1, XRCC2,
TICAM1, ATAD3A, CLDN15, GSTCD, PLD2, ZNF141, CEP170B, SLC46A3, GPRASP1, PGP, IRAK4, PARG, IL17RA, HSPA2, ANXA2P3, NEK11, CBX7, TPST2, ASPHD1, ZNF862, ZNF701, ASAP1-IT1, MACO1, ASH1L, RAB3IL1,
AXIN1, ABCC4, MXD3, KIF13B, R3HCC1L, BMP4, APOC1, SPSB1, CEMIP2, NPFFR1, DMC1, LIG4, ERO1A, CYP1A1, LGALS3BP, VWA1, LAMB3, TNS2, TUT1, ZSCAN31, CBX8

Gene set: sitosterol-7332
